Gene list: CPC001 HA1E 24H-u 18666a-10.0
Species: Homo sapiens
Database: Enrichr library LINCS L1000 Chem Pert
Set type: genes differentially expressed after treatment with a drug or compound
Resource: https://clue.io/

Up-regulated or higher (105):
- ZNF783 (zinc finger protein 783)
- GMNN (geminin DNA replication inhibitor)
- CDK2 (cyclin dependent kinase 2)
- IFNGR1 (interferon gamma receptor 1)
- CXCL2 (C-X-C motif chemokine ligand 2)
- BATF (basic leucine zipper ATF-like transcription factor)
- CACYBP (calcyclin binding protein)
- ERG28 (ergosterol biosynthesis 28 homolog)
- ADGRG1 (adhesion G protein-coupled receptor G1)
- CLTA (clathrin light chain A)
- ABCC6 (ATP binding cassette subfamily C member 6)
- DTL (denticleless E3 ubiquitin protein ligase adapter)
- PSG3 (pregnancy specific beta-1-glycoprotein 3)
- ITGA7 (integrin subunit alpha 7)
- CCDC144A (coiled-coil domain containing 144A)
- CRK (CRK proto-oncogene, adaptor protein)
- PAH (phenylalanine hydroxylase)
- MAP7D1 (MAP7 domain containing 1)
- TCTA (T cell leukemia translocation altered)
- FPGS (folylpolyglutamate synthase)
- ADH5 (alcohol dehydrogenase 5 (class III), chi polypeptide)
- GPR12 (G protein-coupled receptor 12)
- ACAA2 (acetyl-CoA acyltransferase 2)
- KDM4A (lysine demethylase 4A)
- NAXD (NAD(P)HX dehydratase)
- DNAJC9 (DnaJ heat shock protein family (Hsp40) member C9)
- CBFA2T2 (CBFA2/RUNX1 partner transcriptional co-repressor 2)
- ZP2 (zona pellucida glycoprotein 2)
- CR2 (complement C3d receptor 2)
- ARHGAP28 (Rho GTPase activating protein 28)
- CCKBR (cholecystokinin B receptor)
- SMC1A (structural maintenance of chromosomes 1A)
- TRIM13 (tripartite motif containing 13)
- PTK2B (protein tyrosine kinase 2 beta)
- CDS2 (CDP-diacylglycerol synthase 2)
- SPINK2 (serine peptidase inhibitor Kazal type 2)
- TAPBPL (TAP binding protein like)
- CA12 (carbonic anhydrase 12)
- HTR5A (5-hydroxytryptamine receptor 5A)
- COPS8 (COP9 signalosome subunit 8)
- CHMP2B (charged multivesicular body protein 2B)
- CHRDL1 (chordin like 1)
- IL16 (interleukin 16)
- DLGAP1 (DLG associated protein 1)
- CFAP45 (cilia and flagella associated protein 45)
- CYP2A7 (cytochrome P450 family 2 subfamily A member 7)
- RREB1 (ras responsive element binding protein 1)
- CTBP2 (C-terminal binding protein 2)
- DENND3 (DENN domain containing 3)
- DBP (D-box binding PAR bZIP transcription factor)
- AHI1 (Abelson helper integration site 1)
- HSPA1L (heat shock protein family A (Hsp70) member 1 like)
- EP400 (E1A binding protein p400)
- ADCY9 (adenylate cyclase 9)
- LOC440434
- CDC45 (cell division cycle 45)
- DSG2 (desmoglein 2)
- CLPX (caseinolytic mitochondrial matrix peptidase chaperone subunit X)
- NPEPL1 (aminopeptidase like 1)
- ZNF839 (zinc finger protein 839)
- GNB5 (G protein subunit beta 5)
- C2orf72 (chromosome 2 open reading frame 72)
- ADAM28 (ADAM metallopeptidase domain 28)
- RPA1 (replication protein A1)
- CLCN7 (Cl-/H+ antiporter 7)
- EIF2S1 (eukaryotic translation initiation factor 2 subunit alpha)
- DCPH1 (damage control phosphatase 1)
- SIGLEC8 (sialic acid binding Ig like lectin 8)
- GUSBP11 (GUSB pseudogene 11)
- CRH (corticotropin releasing hormone)
- LAMA5 (laminin subunit alpha 5)
- EPRS1 (glutamyl-prolyl-tRNA synthetase 1)
- C6orf47 (chromosome 6 open reading frame 47)
- CLASP2 (cytoplasmic linker associated protein 2)
- ELP4 (elongator acetyltransferase complex subunit 4)
- MSH6 (mutS homolog 6)
- YME1L1 (YME1 like 1 ATPase)
- ABI2 (abl interactor 2)
- REEP4 (receptor accessory protein 4)
- FRS2 (fibroblast growth factor receptor substrate 2)
- CEP76 (centrosomal protein 76)
- NOTCH1 (notch receptor 1)
- CRISP3 (cysteine rich secretory protein 3)
- TFEB (transcription factor EB)
- CASQ2 (calsequestrin 2)
- ZNRF4 (zinc and ring finger 4)
- KCNJ5 (potassium inwardly rectifying channel subfamily J member 5)
- SPICE1 (spindle and centriole associated protein 1)
- IL6ST (interleukin 6 cytokine family signal transducer)
- LMO4 (LIM domain only 4)
- GHR (growth hormone receptor)
- PTMA (prothymosin alpha)
- ALOX5AP (arachidonate 5-lipoxygenase activating protein)
- CIZ1 (CDKN1A interacting zinc finger protein 1)
- CTNNAL1 (catenin alpha like 1)
- CBLL1 (Cbl proto-oncogene like 1)
- CHRNA2 (cholinergic receptor nicotinic alpha 2 subunit)
- PMAIP1 (phorbol-12-myristate-13-acetate-induced protein 1)
- ABL1 (ABL proto-oncogene 1, non-receptor tyrosine kinase)
- HFE (homeostatic iron regulator)
- ZNHIT2 (zinc finger HIT-type containing 2)
- RPL39L (ribosomal protein L39 like)
- DLGAP4 (DLG associated protein 4)
- CACNA1D (calcium voltage-gated channel subunit alpha1 D)
- STK39 (serine/threonine kinase 39)

Down-regulated or lower (62):
- CATSPERG (catsper channel auxiliary subunit gamma)
- ARID5B (AT-rich interaction domain 5B)
- CYLD (CYLD lysine 63 deubiquitinase)
- CTBS (chitobiase)
- LRRC15 (leucine rich repeat containing 15)
- SLC5A6 (solute carrier family 5 member 6)
- DNAJC4 (DnaJ heat shock protein family (Hsp40) member C4)
- ATP6V1E1 (ATPase H+ transporting V1 subunit E1)
- BRD7 (bromodomain containing 7)
- CARMIL1 (capping protein regulator and myosin 1 linker 1)
- ELSPBP1 (epididymal sperm binding protein 1)
- CEACAM5 (CEA cell adhesion molecule 5)
- CETN2 (centrin 2)
- ICAM1 (intercellular adhesion molecule 1)
- KLHL21 (kelch like family member 21)
- RFC2 (replication factor C subunit 2)
- CCDC25 (coiled-coil domain containing 25)
- ERG (ETS transcription factor ERG)
- ATP9B (ATPase phospholipid transporting 9B)
- XBP1 (X-box binding protein 1)
- CLDN7 (claudin 7)
- ARHGEF2 (Rho/Rac guanine nucleotide exchange factor 2)
- CD69 (CD69 molecule)
- AKR1C1 (aldo-keto reductase family 1 member C1)
- RGS2 (regulator of G protein signaling 2)
- EIF2S2 (eukaryotic translation initiation factor 2 subunit beta)
- ATXN7L1 (ataxin 7 like 1)
- TSKU (tsukushi, small leucine rich proteoglycan)
- ABHD5 (abhydrolase domain containing 5, lysophosphatidic acid acyltransferase)
- KXD1 (KxDL motif containing 1)
- KCTD5 (potassium channel tetramerization domain containing 5)
- BBX (BBX high mobility group box domain containing)
- AP3D1 (adaptor related protein complex 3 subunit delta 1)
- SSBP2 (single stranded DNA binding protein 2)
- HEY1 (hes related family bHLH transcription factor with YRPW motif 1)
- FNDC4 (fibronectin type III domain containing 4)
- PUM2 (pumilio RNA binding family member 2)
- ADCY2 (adenylate cyclase 2)
- ABCC6 (ATP binding cassette subfamily C member 6)
- CDK10 (cyclin dependent kinase 10)
- CCNF (cyclin F)
- BLZF1 (basic leucine zipper nuclear factor 1)
- REX1BD (required for excision 1-B domain containing)
- FGA (fibrinogen alpha chain)
- ADRA2A (adrenoceptor alpha 2A)
- ZNF862 (zinc finger protein 862)
- ELOVL5 (ELOVL fatty acid elongase 5)
- BRD4 (bromodomain containing 4)
- CHEK1 (checkpoint kinase 1)
- CRLF2 (cytokine receptor like factor 2)
- CASP8AP2 (caspase 8 associated protein 2)
- ADCK2 (aarF domain containing kinase 2)
- EIF4E2 (eukaryotic translation initiation factor 4E family member 2)
- CENPS (centromere protein S)
- CRIM1 (cysteine rich transmembrane BMP regulator 1)
- URI1 (URI1 prefoldin like chaperone)
- ASB4 (ankyrin repeat and SOCS box containing 4)
- GATA3 (GATA binding protein 3)
- PSMC4 (proteasome 26S subunit, ATPase 4)
- BHLHE41 (basic helix-loop-helix family member e41)
- BGN (biglycan)
- ZNF768 (zinc finger protein 768)
